Organism: Homo sapiens
Source: Harmonizome dataset Tahoe Therapeutics Tahoe 100M Perturbation Atlas
Set type: drug perturbation
Association: gene-drug perturbation associations by differential expression of gene following drug perturbation
Measurement: gene expression by RNA-seq

Increased expression (100):
IGF2, ERO1A, CMIP, PITPNC1, SAMD4A, SVIL, ACTG1, IGFBP3, GRAMD1B, EEF2, AKAP12, UBASH3B, SRGAP1, EGFR, TXNRD1, THSD4, DOCK5, HERC4, HDAC9, VIM, LOC112694756, ERRFI1, DOCK4, GBE1, PYGL,
DYNC1H1, LDHA, FMNL2, MACF1, ACTN1, AHNAK, RPS4Y1, BIRC6, S100A6, MTHFD1L, SMOC1, PLEC, RPL3, SIPA1L1, APP, TRIO, RASAL2, MYOF, SHANK2, TPM4, LPP, ARHGEF28, USP34, KTN1, MYH9,
PTPRJ, ANKRD11, CFLAR, CUX1, MKLN1, AGAP1, EIF4H, FLNB, TBC1D8, OSMR, PTK2, HIVEP2, BNIP3L, SLC38A2, UTRN, AGO2, GPRC5A, MAML3, BCAR3, WDR43, CYTH1, VPS13B, VCL, DST, PDE8A,
ZMYND8, ASH1L, HLA-C, SMAD3, SPTBN1, NTN4, ACACA, SNX14, FLNA, CAVIN1, MAP4K4, SRRM2, LRRFIP1, PRRC2A, KYNU, HSPA8, HDGF, CFDP1, ERBIN, DHRSX, SREBF2, GLIS3, IGFBP4, NUMA1, MARK3

Decreased expression (100):
- MT2A (metallothionein 2A)
- FTL (ferritin light chain)
- GAPDH (glyceraldehyde-3-phosphate dehydrogenase)
- HSP90AA1 (heat shock protein 90 alpha family class A member 1)
- PABPC1 (poly(A) binding protein cytoplasmic 1)
- FTH1 (ferritin heavy chain 1)
- HSPA5 (heat shock protein family A (Hsp70) member 5)
- TMSB10 (thymosin beta 10)
- HSP90B1 (heat shock protein 90 beta family member 1)
- TFPI2 (tissue factor pathway inhibitor 2)
- PDE4D (phosphodiesterase 4D)
- PM20D1 (peptidase M20 domain containing 1)
- RPL19 (ribosomal protein L19)
- RPLP0 (ribosomal protein lateral stalk subunit P0)
- CCNL1 (cyclin L1)
- CALM2 (calmodulin 2)
- HMGB1 (high mobility group box 1)
- PTMA (prothymosin alpha)
- RPLP1 (ribosomal protein lateral stalk subunit P1)
- YBX1 (Y-box binding protein 1)
- NQO1 (NAD(P)H quinone dehydrogenase 1)
- USP3 (ubiquitin specific peptidase 3)
- HMGA1 (high mobility group AT-hook 1)
- PFN1 (profilin 1)
- MT1X (metallothionein 1X)
- RPS19 (ribosomal protein S19)
- HSP90AB1 (heat shock protein 90 alpha family class B member 1)
- RPS6 (ribosomal protein S6)
- RPL23 (ribosomal protein L23)
- HSPD1 (heat shock protein family D (Hsp60) member 1)
- MAP1LC3B (microtubule associated protein 1 light chain 3 beta)
- FGG (fibrinogen gamma chain)
- RBM39 (RNA binding motif protein 39)
- CLU (clusterin)
- EIF4A1 (eukaryotic translation initiation factor 4A1)
- TMEM87A (transmembrane protein 87A)
- FUS (FUS DNA/RNA binding protein)
- LDHB (lactate dehydrogenase B)
- RPS23 (ribosomal protein S23)
- ANXA1 (annexin A1)
- HNRNPA2B1 (heterogeneous nuclear ribonucleoprotein A2/B1)
- NUCKS1 (nuclear casein kinase and cyclin dependent kinase substrate 1)
- IFRD1 (interferon related developmental regulator 1)
- YWHAB (tyrosine 3-monooxygenase/tryptophan 5-monooxygenase activation protein beta)
- RPS5 (ribosomal protein S5)
- NAMPT (nicotinamide phosphoribosyltransferase)
- CYP1B1 (cytochrome P450 family 1 subfamily B member 1)
- SLC2A3 (solute carrier family 2 member 3)
- RPL23A (ribosomal protein L23a)
- NPM1 (nucleophosmin 1)
- ATP5F1E (ATP synthase F1 subunit epsilon)
- CCT5 (chaperonin containing TCP1 subunit 5)
- WWOX (WW domain containing oxidoreductase)
- SLC7A11 (solute carrier family 7 member 11)
- POLR2A (RNA polymerase II subunit A)
- RPS8 (ribosomal protein S8)
- SERF2 (small EDRK-rich factor 2)
- NR4A2 (nuclear receptor subfamily 4 group A member 2)
- MORF4L1 (mortality factor 4 like 1)
- PSMA7 (proteasome 20S subunit alpha 7)
- PDIA6 (protein disulfide isomerase family A member 6)
- CCT4 (chaperonin containing TCP1 subunit 4)
- UQCRB (ubiquinol-cytochrome c reductase binding protein)
- HIF1A (hypoxia inducible factor 1 subunit alpha)
- DHX9 (DExH-box helicase 9)
- VEZT (vezatin, adherens junctions transmembrane protein)
- TCIM (transcriptional and immune response regulator)
- SPRED2 (sprouty related EVH1 domain containing 2)
- RPL32 (ribosomal protein L32)
- RPS21 (ribosomal protein S21)
- RPL28 (ribosomal protein L28)
- ECT2 (epithelial cell transforming 2)
- S100A11 (S100 calcium binding protein A11)
- TAF1D (TATA-box binding protein associated factor, RNA polymerase I subunit D)
- ZNF292 (zinc finger protein 292)
- RBM25 (RNA binding motif protein 25)
- RPL36 (ribosomal protein L36)
- EEF1G (eukaryotic translation elongation factor 1 gamma)
- RPL8 (ribosomal protein L8)
- PRPF40A (pre-mRNA processing factor 40A)
- MTHFD2 (methylenetetrahydrofolate dehydrogenase (NADP+ dependent) 2, methenyltetrahydrofolate cyclohydrolase)
- CCNK (cyclin K)
- RPS29 (ribosomal protein S29)
- COTL1 (coactosin like F-actin binding protein 1)
- DHX15 (DEAH-box helicase 15)
- S100A10 (S100 calcium binding protein A10)
- TNPO1 (transportin 1)
- FOSB (FosB proto-oncogene, AP-1 transcription factor subunit)
- TUBA1B (tubulin alpha 1b)
- RPS20 (ribosomal protein S20)
- GOLM2 (golgi membrane protein 2)
- FOXJ3 (forkhead box J3)
- TENT5A (terminal nucleotidyltransferase 5A)
- HP1BP3 (heterochromatin protein 1 binding protein 3)
- POU2F1 (POU class 2 homeobox 1)
- FGA (fibrinogen alpha chain)
- LANCL1 (LanC like glutathione S-transferase 1)
- CPNE8 (copine 8)
- BZW2 (basic leucine zipper and W2 domains 2)
- CXCL2 (C-X-C motif chemokine ligand 2)

Set: Berbamine (dihydrochloride)_NCI-H2030
Berbamine (dihydrochloride) perturbation in NCI-H2030 cell line (Tahoe Therapeutics)
